Organism: Homo sapiens
Source: Harmonizome dataset LINCS L1000 CMAP Chemical Perturbation Consensus Signatures
Set type: small molecule perturbation
Association: gene-small molecule associations by differential expression of gene following small molecule perturbation
Measurement: gene expression by L1000 assay

Increased expression (207):
KPNA3, PRSS23, TRIM13, SAA4, BICD2, BECN1, SLC2A9, MYCBP2, PIK3R4, BPIFA1, COPS2, FCER1A, MALT1, CDK8, GM2A, REC8, TFDP1, CHST4, RCL1, TACSTD2, KIT, MUC16, CSNK2A2, CEP55, IFT88,
ZC3H13, IPO5, SRPK1, RTP4, TEKT2, SUPT20H, DYNLL1, EGFL6, NFX1, HOXB2, TASOR, PBRM1, RRH, TMEM131L, NME5, CFAP74, ATP2C1, FMO3, ABCC5, CIAPIN1, FOXJ1, RAB27A, BORA, MAPK9, PRDM10,
CRYZL1, PLN, HMGB1, RPS3, TJP2, ABCC4, CCNG1, CDC5L, P2RY6, ST6GALNAC2, TBL1Y, TRAK2, EXTL2, APIP, AASDHPPT, GATA2, LGR5, CSF2RB, HOXB5, GPER1, KIF2A, PSTPIP2, UPK1B, SLC39A6, TRIP11,
INTS14, UVRAG, IL4R, FNBP1, CUTC, RBBP8, CP, MCTP2, IDO1, LTBP1, SEM1, GMPR2, MYCL, MSH2, HERC6, OSBPL11, SCAF8, NFAT5, NDST2, CYP1A1, PLAA, WNT2, ANKRA2, MSH3, TCIM,
PUDP, HTR2B, HLA-DQB2, VRK2, RAB38, RBM15B, ATXN8OS, NEO1, CSTF3, IFIT3, MYO10, GK3, DUSP22, IDE, RMI1, ASMTL, PART1, GUCY1A1, BCL2L14, FAM149A, PIGP, SERPINF1, C2CD2, RSU1, TOR1A,
SULF1, PIR, CDC37L1, CRTAC1, UFL1, SMC2, NCAPD3, ATP7A, FSCN1, KIF5B, MUC5B, SUGP2, PURA, AMACR, GLO1, ZMYND10, RNF6, IFT74, MVB12B, MPZL2, DNAI7, GPR183, GCNT1, BRD3, AKAP5,
PAX2, GATA3, PSG6, MEAK7, SLPI, PUM3, PARP4, TSNAXIP1, GCLM, U2SURP, SLC2A10, DNAH7, MIPEP, CEACAM5, MUC4, DCUN1D1, MICU2, BOLA1, TP53BP2, LAMP3, CDK13, CLDN10, SLAMF8, STAU2, JCAD,
SELP, CEL, MRE11, PIBF1, PTCD2, DNAAF1, CDH3, CEP57, USP20, MXRA5, UPF3A, CCL4, FCHSD2, PDE4A, MRAP, ST7, CAPN3, PTPN3, CPOX, DRC11, ZFC3H1, ADNP, JAK2, SERPINB3, MEIS1,
C4BPA, CLPX, ITGA2, BCL2L2, MSMB, ENTPD1, MTR

Decreased expression (188):
NME1, U2AF2, DENND2A, CTSA, FKBP1A, CDHR5, NDRG1, MT1H, MT1HL1, HSD11B2, HPCAL1, SLC39A14, AP2S1, SI, PTPRH, CNTN1, NPTX2, GPR19, KLHDC8A, PPP2R1A, TUBG2, SH3BGRL3, LRP1B, DNPEP, SEC14L1P1,
MT1G, MT1F, LAPTM4A, NAPA, NRBP1, NRXN2, SDC3, GCAT, PSAP, STARD3, TSPAN15, BRINP3, TMEM147, ZNF212, EIF3L, CACNA1C, FZD3, EXT1, LAMC3, OS9, SGCG, CELSR3, DPEP2, FGF12, GAA,
CRCP, CA5BP1, CADM4, BORCS6, SEC61G, POU3F2, EIF3K, LSR, PNPLA2, CA10, ATP6V0C, TRIM9, PIM1, TUBA4A, MAP3K3, RTL8A, MTARC2, LMBR1L, LGALSL, GDF11, ATF4, DDX25, FCMR, DENND5B, PTOV1,
TSN, TUBA1B, PLAAT1, GMPPA, VGF, ATP6V0D1, KLHL7, ABHD4, ATP5F1E, NDP, ZNF440, MT1E, ERP29, HECTD3, TMEM214, NAALAD2, LHCGR, SOX18, COX4I1, TPI1, BLVRB, COLGALT1, ERI3, ELOVL4, KDM4B,
CAPNS1, DDT, HDHD3, NETO2, H2BC5, DMWD, ETFB, ORC6, CDIPT, BBS10, NFYC, DMRT1, RPS9, ASB1, IMPDH1, H2AC6, IFRD1, TPP1, NPPB, ATP6AP1, ARHGEF1, FKBP4, EFNA2, CCDC93, INSL3,
PTPRZ1, SLC25A1, CABIN1, CTDSP2, ARRB2, NCK2, SFRP5, QSOX1, TAB1, TXNL4B, LIN37, EEIG1, KRT85, HDHD5, HSPBP1, ATP6V0E2, OPRPN, TECR, UBE2M, GLOD4, CALM3, RAP1GAP2, THAP9, CIB2, ARF3,
KBTBD11, GRN, CTSF, CHMP1A, MAP3K9, SIRT7, CDK5, SCG5, SRRD, ERVMER34-1, POLR2F, ATG4B, TNFRSF4, LAMB4, VPS37B, NOSIP, DOCK3, TAF1A, MAPK8IP3, ARL4A, CLEC2D, ACTN4, ANGEL1, CHKA, KRT12,
NOL3, GRM7, LTBP4, PLK3, PCSK5, KPTN, HESX1, HSD17B2, ZNHIT1, B3GALT5, OAZ1, TRPS1, PGAP6

Gene set: BRD-K73635724
